Crotamiton
Homo sapiens, Enrichr library LINCS L1000 Chem Pert Consensus Sigs

Set type: genes differentially expressed after treatment with a drug or compound
Resource: https://maayanlab.cloud/sigcom-lincs/#/Download

Up-regulated or higher (246):
A2M, ADGRL3, AKAP12, ALOX5, ANP32B, APLP2, ARHGDIB, ARPC1B, ATXN7L3B, BAZ1A, BCHE, BEX1, BEX3, BPIFA1, C1QL1, C1R, C2, C4BPA, CACNA2D2, CAST, CCNA2, CCP110, CEACAM5, CFD, CHI3L2,
CLASRP, COTL1, CPA3, DCPS, DDX3Y, DEFA5, DIO2, DLK1, DNAJC7, DUT, EIF1AY, EIF5A, EPHB2, ESD, EXOSC9, F12, FABP1, FABP5, FASTKD5, FCER1A, FCGBP, FKBP10, FLI1, FTSJ1, FUS,
GAL, GMFG, GNA11, GNAS, HIGD1A, HMGCS1, HNRNPD, HNRNPR, HSD17B11, HSD17B2, HSPA8, ID1, IFRD2, IKBKE, ITGA5, ITIH1, ITIH2, ITIH3, JADE2, JCHAIN, KBTBD11, KCNS3, KDM5D, KHDRBS1, KHDRBS3,
KIF20A, KLF4, KRT10, KRT6A, LAPTM5, LCK, LMNA, LMNB1, LMNB2, LMO2, LRP4, LSM7, LTBP1, LYZ, MAEA, MAGEA12, MAGEA3, MAGEA6, MALL, MAOA, MET, MICALL1, MMRN1, MORF4L1, MOXD1,
MPZL2, MRPL23, MRPS2, MT1E, MT1F, MT1G, MT1H, MT1HL1, MT1M, MT1X, MT2A, MTCL1, MTERF3, NAP1L3, NBL1, NCAM1, NDN, NDUFS3, NELL1, NETO2, NGRN, NID1, NLGN4X, NNMT, NRN1,
NT5DC2, NUCKS1, P4HB, PACSIN3, PBX3, PCLO, PID1, PKIA, PKN1, PLAC8, PLBD1, PLEKHF2, PLEKHJ1, PLPPR1, PLXNA2, PMP2, POLR2I, POU2AF1, PPP2R5E, PRKCA, PROX1, PRPSAP1, PRR7, PRUNE2, PTCH1,
PTPRD, PTPRN2, PTPRZ1, PUF60, PWP1, RANBP6, RBM3, RCN1, RELN, RETREG1, RNASET2, RNF126, RNF128, RPS17, RPS4Y1, RTN1, RUBCNL, RXRA, S100A10, S100A7, SATB2, SCAND1, SCG2, SCGB1A1, SCNN1A,
SEL1L3, SELENOW, SELL, SEMA5A, SERPINA3, SERPINB3, SERPINB4, SERPINB9, SERPIND1, SERPINF1, SETD1B, SFPQ, SFTPA2, SFTPB, SFTPC, SFTPD, SIRT3, SLC25A14, SLC26A2, SLC34A2, SLC75A1, SLC7A1, SMAD1, SMAGP, SMS,
SOBP, SORBS3, SOX11, SPINK5, SPOCK1, SPON2, SPR, STEAP3, SUCLG2, SULT1B1, SUV39H1, SYBU, TACC3, TCF7, TFR2, TGFBI, TGM2, TIMM13, TIMM9, TLE5, TLR4, TM9SF3, TMEM176B, TMEM255A, TMEM45A,
TMPO, TOR3A, TPX2, TSPAN12, TUBB2A, TUBB2B, TUBB3, TUBB6, TXNDC9, TXNIP, TYRP1, U2AF1, UBQLN2, UQCRFS1, USP13, USP3, VAV3, XYLT1, ZBED4, ZNF652, ZW10

Down-regulated or lower (246):
AAMDC, ABHD4, ADAM28, ADAMTS1, ADAMTS5, ADD3, ADIPOQ, AGR2, AKR1C1, AKR1C2, AKR1C3, ALDH6A1, ALG8, AMIGO2, ANO1, AREG, ARF3, ARHGAP25, ARPP19, ASPA, ATF3, ATP6V1D, AZGP1, BBOX1, BHLHE41,
BLNK, BST2, BTG3, CA2, CAB39, CAMP, CAPG, CCL8, CCN2, CCND2, CDC42EP3, CDKN1A, CES1, CHI3L1, CHST1, CIAO2B, CLDN10, CLIC4, COL4A5, COL4A6, COL6A3, CPB1, CRABP2, CRIM1, CRISP3,
CSRP2, CTSK, CTSV, CXCL10, CXCL11, CYB5R2, CYBRD1, CYP1B1, DDIT3, DDX21, DENND1B, DPEP3, DSE, DSP, DUSP5, DYNLT1, ECHDC3, ECM1, EGR1, EHF, EMX2, ENC1, ENPP1, ENPP2, EPCAM,
EPHX1, ERBB4, ESR1, F2RL1, F8, FADD, FCHO1, FEZ2, FST, FZD7, G0S2, G6PD, GAB2, GALNT3, GAS1, GAS6, GATA6, GJA1, GMPR, GPR65, GPX3, GSTM3, GULP1, HBP1, HOXC6,
HOXD3, HPGD, HTRA1, IDI1, IER3, IER5, IFI44L, IFIT1, IFITM1, IGF2BP3, IL1A, IL1RN, IL6, INSIG1, IRS1, ISYNA1, IVNS1ABP, KIF14, KLHL21, KLK10, KLK11, KLK5, KRT14, KRT17, KYNU,
LAMB3, LAP3, LGALS2, LGR4, LIF, LMO4, LPIN1, LRP2, MAMLD1, MAP7, MAST4, MECOM, MED23, MEIS1, MFAP5, MGAM, MMP9, MOK, MRPS16, NAB1, NDP, NOTCH2, NOTCH2NLA, NQO1, NRP1,
NUPR1, OAT, ODC1, OSBPL1A, P4HA1, PAK1, PCK1, PCNA, PDGFC, PDGFD, PEG10, PFKFB3, PGAM1, PKM, PLAAT3, PLAU, PLIN1, PLXNC1, PNKP, PNMA8A, PPFIA1, PPP1R1A, PPP3CB, PRG2, PRSS21,
PTGER3, PTGS2, RAB11FIP1, RBM47, RBP4, RFTN1, RGL1, RHOD, RIN2, RIT1, RSAD2, RSF1, SCD, SCGB1D2, SCGB2A1, SCGB2A2, SELENBP1, SH3BGRL, SIK1, SLC27A2, SLC39A4, SLC39A6, SLC4A7, SLC7A7, SMAD7,
SPARCL1, SPART, SPINT2, SQSTM1, SSPN, SST, ST3GAL1, ST6GALNAC5, STC1, STEAP1, STON1, STUB1, STX3, SULT1C2, SUSD6, TAGLN, TBC1D9, TCIRG1, TFEC, TFF2, TFRC, THAP12, TIMP3, TM4SF1, TM7SF2,
TMEM135, TNFRSF10B, TPM4, TRAF5, TRAM1, TRIM38, TRPS1, TUFT1, UCHL1, UFM1, USP9X, VCL, VEGFA, VNN1, VPS37B, VPS72, VTCN1, WAC, WSB1, WT1, YME1L1
